# USH1G

Organism: Homo sapiens
Source: CM4AI KOLF21J CRISPRi Gene Perturbation Atlas, Harmonizome

Up-regulated genes (255):
ABCB9, ABCC9, ABTB1, ACKR2, ACSM4, ADAM2, ADAT3, ADH1A, AGTR1, ALDH18A1, ALDH1A2, ALDH3B1, ALOXE3, ANKRD66, ANXA1, ANXA2R, APOH, ARHGDIB, ARL5C, ARSH, AZIN2, BBIP1, BORCS6, BTBD16, C11orf87,
C16orf78, C1orf56, C1QTNF9B, C21orf91, C2orf66, CABLES1, CABP7, CAVIN1, CCL3L3, CD300LF, CD68, CD8A, CD8B, CDHR5, CDR2, CELA1, CELA2A, CEP89, CHRDL2, CIMIP3, CKM, CLCA1, CLCNKB, CLIC4, CNNM3,
CNTNAP2, CPLX1, CSTL1, CTRB1, CTRC, CTXND1, CYTH4, DNAJB13, DNAJC22, DUS2, DUSP11, EDN1, EHF, EIF4H, EML4, ENPP6, ERFE, EXOC1L, FAM153A, FAM228A, FATE1, FBXO28, FETUB, FGF7, FGR,
FMO5, FNDC11, FNDC9, FOLR1, FOXP3, GALNT15, GBP6, GCKR, GCNT1, GDF7, GFRA2, GFRAL, GGN, GHRH, GIMAP5, GJA5, GJB1, GNAT3, GPR151, GPR34, GPR35, GPSM2, GREP1, GSTA1, GSTA4,
GUCY1A1, H1-5, H2BC1, H3C14, HAO2, HAVCR1, HECTD4, HIGD2B, HIVEP2, HLA-A, HLF, HMG20A, HMOX1, HMX3, HP1BP3, IGSF3, IPO4, IRF3, IRX5, ITSN1, IWS1, KHDC1L, KISS1, KLF4, KRT80,
LETM2, LIPC, LOC101929614, LRRD1, LST1, LTA, LTB4R2, LURAP1L, LY6S, LYL1, MAGEA2, MAGED4, MALL, MAPK8, MARK2, MC4R, MCCD1, MECP2, MITF, MRLN, MROH2B, MS4A13, MS4A3, MYL10, MYO7B,
NDP, NEK3, NEU4, NIPSNAP3A, NKX6-1, NMUR2, NOX3, NOXO1, NPPA, NR1I3, NRN1, ONECUT3, OR10A2, OR13G1, OR14A2, OR1B1, OR1I1, ORM2, P2RY6, PALMD, PARP10, PASD1, PAX3, PAX8, PDCD1LG2,
PDE1B, PDK4, PHLDA2, PIGZ, PLAA, PLEKHA5, PLEKHG1, PLVAP, PLXNB2, PNPLA1, PPP1R14D, PRDM1, PREX2, PRRC2B, PRRT4, PTPN7, RAD9B, RALGAPA2, RAX, RHOG, RIBC1, ROCK2, RXRG, SACS, SDR16C5,
SERTM1, SH3GL1, SLC22A10, SLC22A11, SLC22A14, SLC25A41, SLC26A8, SLC28A1, SLC28A3, SLC30A2, SLC46A2, SLC51B, SLC6A17, SLC7A4, SLC9C2, SLITRK1, SLX1A, SNX31, SPATA25, SPDYE17, SPINK14, SPRN, SPRR2F, TBC1D21, TBC1D5,
TCAF2, TENT5C, TESPA1, TEX101, TEX12, TF, TG, TLR4, TMCC2, TMEM176B, TMEM198, TNNT1, TRAPPC2, TRIM29, TRMT9B, TSPO2, TTC5, TTR, UBP1, UPK1B, USH1G, VCX3B, VN1R2, WFDC8, XKR3,
ZFYVE16, ZKSCAN1, ZMYM2, ZNF397, ZNF843
